# SLC25A22

Organism: Homo sapiens
Source: Enrichr library LINCS L1000 CRISPR KO Consensus Sigs
Set type: genes differentially expressed after knockdown, knockout, mutation or overexpression of the named gene
Resource: https://maayanlab.cloud/sigcom-lincs/#/Download

Up-regulated or higher (241):
HERC5 DNTT SPON1 CCL22 NPY PBLD SLC12A1 PRUNE2 TP53I3 SLC7A7 GREB1 STK38L CRYL1 SEC13 BIRC3 SELL TYRP1 PTX3 POLB PHLDA2 RGS20 DNMT3A CCL20 PHYH CDKN1A
LSP1 GOLGA7 LCP1 IFIH1 PLGRKT TIMM22 AP1S2 CDH2 IFIT1 MRPL33 DEPTOR GYG1 TPM4 MPC1 CD3D OPTN TFF1 PLAT RELB S100A9 GSDME ZNF410 PHACTR1 MYB SH3BGR
SCG2 SNCA ACVR2A FLG PCM1 RGS1 PARL OSTM1 CGGBP1 GPR183 ITGA4 PTP4A1 AMDHD2 WT1 KRT2 ARL8B GRN BABAM2 HSPA12A ADA ADO MREG SCG5 SERPINE2 FAR2
LTF CXCL8 SRPX PDZRN3 EGR2 DES BCHE PTGER3 CNIH3 PRAME TNIP1 SOAT1 CALML5 RORA ARMCX6 SLC45A2 MMP8 MLPH PARD3 MAP2K5 CD69 COMMD9 ZDHHC6 CCNB1IP1 FKBP11
ABCA12 CAPN3 CXCL5 NSG1 LCK ATOX1 CLGN FABP7 ATF3 F2RL1 ISG20 ANK2 PLAGL1 IQGAP2 COX7A2L SST RNF167 ZNF32 CRIPT DYRK4 EPHB2 ITGAM DOK5 TXNL4B POLD4
TSPAN8 DNAJC12 CLDN8 PMEL MDK MAL RGS4 MLANA S100P ICAM2 REG1A MAFF AKT3 PIP5K1A PRKCB GPR137B YPEL5 DHRS7 PEA15 TMOD1 ZIC1 RRAGD STAT1 IFT20 BST1
TSNAX FAM171A1 RIPK2 PPP2R3C ARL6IP5 ODC1 VCAM1 SERPINB8 CNN1 NAV3 CDHR1 SLC4A4 PSMB9 ATP5F1C TUBB2A MUC16 GCA ARMCX1 CXCL12 PIP4K2A CST6 CCL21 QPCT BCL2A1 GALNT1
ATP6V1E1 TSPYL5 PUF60 PRKCQ TYR MLF1 FOSL2 NMI KRT10 TIMM9 HSD11B2 IFI44 DCT GCH1 HAL RGS10 PEPD FYB1 GABARAPL2 TREM1 RPP40 BBOX1 THBS1 PDLIM3 EYA2
CEACAM8 ARG1 TNFAIP3 SUGCT GPM6B GM2A CELF2 SMPDL3A IDI1 CCN3 CD200 MX1 STEAP1 SATB2 HSPA2 DUSP22 PLP1 CHL1 LXN MYO5A EMX2 TCL1A RBKS MAP1LC3B IFI44L
CLDN10 GLOD4 PFKP FCN1 LGALS2 SERPINB2 SLC25A16 RBP1 ALDH1A2 NPC2 HTRA1 EGR3 LCN2 DEFA4 LGALS9 PNMA2

Down-regulated or lower (247):
SLC35D1, CPT1A, PPFIBP2, MAP7, FGFR3, MYH11, PERP, PRKD2, TCF20, PNISR, CASP2, LIMCH1, SELENOP, TNPO3, TFPI, SCAF11, TP63, PAXIP1, BLNK, INSR, FOXF2, LUC7L2, GPRC5C, LRP8, TGFB1,
ITGA6, MED13, CREB3L2, EPS8L2, MAOA, KAZN, LY6E, AP2A2, SYNGR3, SCGN, MIF, SEC14L1, HIP1, CAV1, PTBP1, PLEKHM1, C1QB, CADM1, GTSE1, CTSZ, TMT1A, RAPGEF2, TMEM204, BAZ2A, TRPS1,
SYNE2, SLIT2, PRDX2, MGLL, MMP2, GLTP, NFATC3, TSPAN13, GPRC5A, SOWAHC, FBLN1, SIRT3, CBX6, DSG3, DIXDC1, TAGLN, SLC26A2, ZNF264, BGN, ADCY9, GAPDH, CEBPA, PRKCZ, SH2B2, HELLS,
FAM13A, RBPMS, MECOM, TOB1, LMO3, KRT18, TIMP3, BMP2, SDC2, KRT19, BEX1, PAPSS1, ZHX2, ZBTB20, TENM1, ALDH1A1, NKX2-1, ISYNA1, PTPRN2, MT1E, OLFM1, ATAD2, PTCH1, SNX1, ACTB,
PDZD2, ACTN4, MET, ADGRF5, ABCC1, AMOTL2, ADAM9, SDC4, CLU, ZNF395, PDIA4, ZMIZ1, NTRK2, KANK1, ADM, KRT14, RXRA, CNOT4, KMT2A, PRR11, C1QA, ZNF160, FLT1, TOB2, HNRNPA2B1,
EIF2S3, AXL, FSTL1, TIMP1, TK1, CLEC2B, PBX1, PSMD11, GLUL, NMU, TMEM41B, EXPH5, SRSF4, PDGFC, FBLN2, COL2A1, GNA11, PHACTR2, ELN, LYZ, ID1, PIP, PLXNB2, DYNC1LI2, CAV2,
KCNJ2, CD163, RHOBTB3, FOXF1, VWF, DKK1, TBL1XR1, HIC2, KPNB1, DNMT1, IFITM1, CFI, NEMP1, SPRR3, LMNB2, SERPINB5, SCD5, SMARCC2, COL3A1, CBX1, NAP1L4, ARHGEF40, A2M, PTK2, TLE2,
MMP1, DUOX2, CX3CL1, AKAP1, LUC7L3, TXNIP, APLP2, RGS5, HMGB1, PLIN1, SKP2, CFD, MSANTD2, ZKSCAN1, STK39, FAM193A, DNAJA3, ZNF652, SLC29A1, AURKB, VTCN1, CRK, CACNA2D2, SLCO4A1, SCD,
ADIRF, CASP10, FASN, CEACAM5, MPZL2, FUT1, DCAF10, DOCK9, NDNF, EZR, RGCC, AKR1C1, FBXW12, MXRA5, PUM1, CFH, STEAP3, CUX1, TUBGCP4, FGFR1, GPSM2, MTCL1, KRT5, PTPN13, AQP1,
EIF5A, SPARCL1, NIPBL, DLC1, ZNF665, SQLE, CDH3, TM9SF3, TNK2, ANXA1, MGP, TXLNA, PPL, CBS, GAREM1, TNS3, HNRNPA3, PCYOX1, KIF18B, KCNJ15, UBE2H, TENT4A
